Organism: Homo sapiens
Source: Harmonizome dataset LINCS L1000 CMAP Signatures of Differentially Expressed Genes for Small Molecules
Set type: small molecule perturbation
Association: gene-small molecule associations by differential expression of gene following small molecule perturbation
Measurement: gene expression by L1000 assay

Increased expression (41):
TACSTD2, TRIB3, DDX21, DUSP1, RETREG1, MMP7, HMOX1, SLC39A8, MYO1B, ATF4, CACNA1A, LOC100505650, SLC38A2, LARP6, PSAT1, CXADR, HERPUD1, CLDN1, TXNRD1, MT1F, HBB, TNFAIP6, FAS, 1060P11.3, FABP5,
ATF3, CHAC1, TNFRSF11B, ADRB2, GADD45A, CCND2, ASS1, ARHGEF2, GDF15, RCAN1, FHL2, XBP1, CMTM6, CTH, KCNJ2, TENT5A

Decreased expression (12):
A2M, ANPEP, BAMBI, BST2, CALM1, MDK, PLCB3, PSRC1, RBP1, SELENOP, SLC25A24, SORL1

Gene set: BRD-A00420644_-666_A375_6.0_h_10.0_um
